Organism: Homo sapiens
Source: Enrichr library RNAseq Automatic GEO Signatures Human
Set type: genes differentially expressed between conditions of a GEO RNA-seq study

Up-regulated or higher (250):
KNL1 TOP2A SS18 S100A1 ANLN KIF11 JDP2 BCAT1 NUCLEOLINP1 CENPF ARHGAP11A ASB2 LMNA JAKMIP1 C7orf25 WWTR1 E2F1 DEPDC1B UBE2C ARB2BP AL928654.7 IKZF2 CCNA2 FOXM1 SLC1A4
VIL1 CENPE SKA1 DUSP4 RP11-578O24.2 TRIM59 SLC27A2 WDFY1 COA6 NCAPH GBP2 LGALS9 CREG2 EPSTI1 ZFAND5 STK17A MAF RYR1 CAPZA2 BFSP2 APOL6 TUBA5P RGS16 MSL3B RIOK3
SERPINE1 CMC2 MCM4 ST8SIA1 GPR155 SKIL GPR25 MYO1F SLC16A1 CDK1 RP11-302B13.5 TOX2 CHDH PSMG2 JAK2 DGKG CTSC ZFHX4 POU4F1 CENPA NETO2 BMAL2 IL17RB MND1 CSF2RB
SMIM11 TYMS ST8SIA4 PNMA5 CLINT1 ARHGAP11B NUF2 UBE2T PRC1 SEMA3G HMGB3 STRIP2 KPNA3 CCZ1 E2F7 CPPED1 AGMAT BIRC5 RP11-561B11.2 HDIP1 CEND1 AKR1C3 FBXO4 DTL MELK
DUSP10 KPNA2 SGPP2 GJD3 CDC45 KIFC1 RGS1 CD109 F5 ECT2 RASGRP3 ASPM IL12A NCAPG TRIB1 CHEK1 GCH1 AC104532.2 FBXL8 IBTK POU3F1 JPT1 HES1 SMC4 TK1
KIF5B POLB SAMHD1 CTLA4 TTK CAMK1 BFSP1 PTMS GTF3C6 ARID5B MPST SPSB1 ICOS CCNE1 HMMR H3C10 FAR2 CCR4 VDR NUSAP1 PAQR4 RP3-449O17.1 USP46 CASP8 NRAS
CKS2 PLK4 SMIM15 HELLS FOXP3 CLSPN TNFSF11 BUB1B C9orf153 ELOVL5 CRLF2 RP11-578F21.6 BUB1 STX11 FANCI IFT25 IGFBP4 PELI1 E2F2 NIBAN1 TIPARP PARP12 KIF15 GPA33 WEE1
PMAIP1 KLHL15 VANGL1 GADD45G AFF3 HNRNPA1P49 LAG3 CCNG2 LRRC32 TPX2 MYBL2 SLC9A7 MKI67 YARS1 CDHR3 ARHGAP18 MTHFD1L MATCAP2 RAD54L E2F3 CKAP2 PGM2L1 IFNG TOX PRR11
TRIB2 ASPHD2 ZWINT BARD1 SYT11 DBF4 EZH2 SMIM43 SRGAP2B TRIP13 FGFR1 TP53INP1 PCDH11X CDCA7 LMNB1 STAT1 GK CEP55 CKAP2L PACSIN1 NEIL3 CCNB2 FHIP2A CPM SLC30A1
FOXB1 B3GNT2 MED15 QTMAN RRM2 DIAPH3 RBBP8 GRAMD4 C12orf56 NDC80 DNAJB11 RABGAP1L LY96 CDCA5 CPNE5 CHAC2 CIT DLGAP5 CENPU NAT1 HMGCS1 NTHL1 ITGA4 MIS18BP1 RGS2

Down-regulated or lower (250):
AC008522.1, AC011330.5, AC138969.4, ACSM3, ACSS2, ACVR1B, ACVR1C, ADAD2, ADAMTS17, ADGRL1, AEBP1, AJUBA, ALOX12B, AMIGO1, AMIGO2, AMN, ARHGAP32, ARRB1, ASB13, ASIC3, ATN1, AZIN2, BAIAP2L1, BCL2, BRME1,
C14orf132, C2orf81, CAPN14, CBY3, CCDC110, CCDC28A-AS1, CCSER1, CD22, CDC14B, CDC50B, CDH23, CDHR5, CITED4, CLEC11A, CLIP2, COL9A2, CSTL1, CTAGE7P, CTD-2192J16.17, CYFIP1, CYP4B1, CYP4F62P, DCHS1, DHRS3, DHX34,
DLG4, DLGAP3, DMTN, DNAJC6, DNMBP, DNMT3B, DPP4, EBF4, ECRG4, EDA, EML5, ENO2, EPB41L2, EXD2, FAAHP1, FAM182B, FAM91A3P, FCRLB, FDXR, FHL1, FUZ, FXYD7, GABBR1, GAS1, GGNBP1,
GGT7, GIMAP8, GLS2, GOLGA6A, GOLGA8M, GPAT3, GPR157, GPR161, GRIK5, HEMK1, HEXD, HIC2, HID1, HIPK2, HIVEP1, HMGN1P3, HMGN5, HYI, IGF1R, IGF2R, IRGM, ISM1, ITGA7, ITPR1, JADE3,
JAM3, KBTBD11, KCNQ1, KDF1, KIAA1958, KLHL35, KRT18P34, KRT72, LATS2, LGR4, LINC02693, LIPE, LMNTD2, LMTK1, LMTK3, LONRF3, LRFN1, LRP1, LRP6, MAPRE3, MBOAT4, MCF2L, MID2, MPP2, MPZL1,
MROH3P, MYO1B, NEO1, NEXMIF, NFIX, NFKBIL1, NHSL2, NIBAN2, NLGN2, NLRP9, NOTCH2, NR3C2, NT5DC3, NTN4, P3H3, PAQR8, PDE8A, PELI3, PEX10, PIANP, PLCB3, PLEKHA7, PLEKHB1, POLA2, PPP1R10,
PPP1R3E, PPP4R4, PRKCE, PRKD3, PRPF40B, PRXL2A, PSKH1, PSMC1P1, PYCR2, RARG, RASGEF1B, RASGRF2, RHOC, RHPN1, RIMKLB, RIN1, RIOX1, RIPOR1, RNF130, RNF157, RP11-1012A1.4, RP11-403I13.4, RP5-875O13.7, RPS6KC1, RPSA2,
RRAGD, RRAS, RTL5, SAMD1, SASH1, SBF2, SCML2, SCNN1A, SCPEP1, SCRN1, SFMBT2, SLC29A2, SLC4A5, SLC5A11, SLC5A2, SMIM11B, SMYD5, SNN, SORBS3, SOX10, SOX8, SPART, SPEF2, SPINT2, ST3GAL1,
STARD9, TAF7, TCEA3, THG1L, THRA, TLE2, TMEM229B, TMEM38B, TNFRSF10B, TNRC6C, TRABD2A, TRAJ3, TRIM31, TRIM4, TRIP10, TSHZ1, TSPAN7, VGLL4, WNT10A, WNT11, WNT7A, WWC2, XYLT2, ZACN, ZBTB4,
ZC3HC1, ZC4H2, ZFHX3, ZFYVE9, ZNF157, ZNF219, ZNF274, ZNF329, ZNF395, ZNF420, ZNF467, ZNF497, ZNF549, ZNF555, ZNF582, ZNF594, ZNF609, ZNF623, ZNF629, ZNF652, ZNF671, ZNF767P, ZNF768, ZNF836, ZNF837

Gene set: Cd4 Following Ipilimumab Therapy GSE114716 1
Study: GSE114716
